Set: CPC013 SKB 24H-BRD-K74623475-10.0
Species: Homo sapiens
Database: Enrichr library LINCS L1000 Chem Pert
Set type: genes differentially expressed after treatment with a drug or compound
Resource: https://clue.io/

Up-regulated or higher (74):
- DPT (dermatopontin)
- BCLAF1 (BCL2 associated transcription factor 1)
- STK10 (serine/threonine kinase 10)
- ALDH18A1 (aldehyde dehydrogenase 18 family member A1)
- ARIH1 (ariadne RBR E3 ubiquitin protein ligase 1)
- ERG (ETS transcription factor ERG)
- ZNF287 (zinc finger protein 287)
- CDK13 (cyclin dependent kinase 13)
- DNASE1L2 (deoxyribonuclease 1 like 2)
- QPCTL (glutaminyl-peptide cyclotransferase like)
- CRK (CRK proto-oncogene, adaptor protein)
- GP9 (glycoprotein IX platelet)
- SPP1 (secreted phosphoprotein 1)
- ANP32CP (acidic nuclear phosphoprotein 32 family member C, pseudogene)
- PYY (peptide YY)
- BCKDK (branched chain keto acid dehydrogenase kinase)
- CD58 (CD58 molecule)
- TMEM50A (transmembrane protein 50A)
- PTPRF (protein tyrosine phosphatase receptor type F)
- B4GALNT1 (beta-1,4-N-acetyl-galactosaminyltransferase 1)
- NOTCH1 (notch receptor 1)
- FGFR2 (fibroblast growth factor receptor 2)
- TIMP3 (TIMP metallopeptidase inhibitor 3)
- HRAS (HRas proto-oncogene, GTPase)
- GGTLC1 (gamma-glutamyltransferase light chain 1)
- CAPZA1 (capping actin protein of muscle Z-line subunit alpha 1)
- NPAS1 (neuronal PAS domain protein 1)
- ALMS1 (ALMS1 centrosome and basal body associated protein)
- CRISP3 (cysteine rich secretory protein 3)
- ATXN2L (ataxin 2 like)
- AIRIM (AFG2 interacting ribosome maturation factor)
- RPL39L (ribosomal protein L39 like)
- CHI3L1 (chitinase 3 like 1)
- GART (phosphoribosylglycinamide formyltransferase, phosphoribosylglycinamide synthetase, phosphoribosylaminoimidazole synthetase)
- SLC39A4 (solute carrier family 39 member 4)
- DGCR8 (DGCR8 microprocessor complex subunit)
- TRIM13 (tripartite motif containing 13)
- EHMT1 (euchromatic histone lysine methyltransferase 1)
- GOLGA3 (golgin A3)
- CDC14A (cell division cycle 14A)
- ZNF814 (zinc finger protein 814)
- APOOL (apolipoprotein O like)
- CCNI (cyclin I)
- ASB6 (ankyrin repeat and SOCS box containing 6)
- DYRK2 (dual specificity tyrosine phosphorylation regulated kinase 2)
- ACOX1 (acyl-CoA oxidase 1)
- ZNF816 (zinc finger protein 816)
- GTPBP8 (GTP binding protein 8)
- CRISP1 (cysteine rich secretory protein 1)
- AOX1 (aldehyde oxidase 1)
- AVIL (advillin)
- ARHGEF3 (Rho guanine nucleotide exchange factor 3)
- GGT1 (gamma-glutamyltransferase 1)
- VPS35L (VPS35 endosomal protein sorting factor like)
- KCND3 (potassium voltage-gated channel subfamily D member 3)
- RRN3 (RNA polymerase I transcription factor RRN3)
- FMO3 (flavin containing dimethylaniline monoxygenase 3)
- GALNT3 (polypeptide N-acetylgalactosaminyltransferase 3)
- APOE (apolipoprotein E)
- HLF (HLF transcription factor, PAR bZIP family member)
- ZNF813 (zinc finger protein 813)
- ADH5 (alcohol dehydrogenase 5 (class III), chi polypeptide)
- EHD1 (EH domain containing 1)
- CLPX (caseinolytic mitochondrial matrix peptidase chaperone subunit X)
- CDK2 (cyclin dependent kinase 2)
- CBLL1 (Cbl proto-oncogene like 1)
- CDV3 (CDV3 homolog)
- AGA (aspartylglucosaminidase)
- NXT1 (nuclear transport factor 2 like export factor 1)
- ASF1B (anti-silencing function 1B histone chaperone)
- BCL10 (BCL10 immune signaling adaptor)
- AP2B1 (adaptor related protein complex 2 subunit beta 1)
- ALDH1L1 (aldehyde dehydrogenase 1 family member L1)
- EPRS1 (glutamyl-prolyl-tRNA synthetase 1)

Down-regulated or lower (8):
- COPS2 (COP9 signalosome subunit 2)
- ECPAS (Ecm29 proteasome adaptor and scaffold)
- IL16 (interleukin 16)
- NUDT21 (nudix hydrolase 21)
- PNMA2 (PNMA family member 2)
- PPP1R14B (protein phosphatase 1 regulatory inhibitor subunit 14B)
- PPP2R5D (protein phosphatase 2 regulatory subunit B'delta)
- RBKS (ribokinase)
